Transcriptomic Lung Carcinoids Lcs GSE118131 1
Homo sapiens, Enrichr library RNAseq Automatic GEO Signatures Human

Study: GSE118131
Set type: genes differentially expressed between conditions of a GEO RNA-seq study

Up-regulated or higher (250):
ILRUN, KLF12, CDC40, NUS1P1, PRPF18, RRM2B, TTC8, SKP1, ELAC1, EEF1AKMT2, KIAA1191, ATP6V1H, PVRIG, PIKFYVE, NXF5, RABL3, DYNC1H1, CWF19L2, USP51, ARL3, TBX18, ATP7A, LNPEP, SUCLA2, MTURN,
VAPB, PXK, CAPN7, DDI2, TSPAN7, CLTC, SMC3, ABCG2, TM4SF19-DYNLT2B, ASB13, BRD10, OAT, ISCA1P1, RP11-162P23.2, RB1, ZNF197, ZFAND1, AL109923.1, LIN54, COX15, ITM2B, MAP4, OXCT1, HTATSF1, FAM169A,
MAN2A1, ABAT, RADX, RP11-730A19.9, RP11-480N24.4, PRKN, RFK, TNPO1, GSTM3, CTD-2372A4.1, UFSP2, DKK3, MAGEH1, JCAD, ITGB1, RP11-777F6.3, BIVM-ERCC5, C6orf52, CCDC28A, GDI2, PHF7, AKAP6, VPS41, ATP6V0CP3, WASL,
PCYOX1, KATNAL1, MAOB, CDKL5, DCX, YME1L1, ADD3, AUH, N4BP2L1, MTDH, WBP4, ERCC6L2, AC125232.1, PCNX1, PCDHAC2, ABHD6, SORCS3, SETD2, COG3, SEPTIN8, LMBRD1, BBX, TFDP2, ARHGEF9, ZNF501,
PIGK, NKIRAS1, POLK, KAT7, MICU2, RP11-438J1.1, PURA, C4orf36, EXOC4, LRRFIP1, RP11-359E7.3, CHUK, MTREX, RP11-848P1.7, NBEAL1, MRPL57, RAB3GAP1, ACSL1, HABP4, PIK3R4, CEP68, TRUB1, RLIM, DIS3, IL36R,
TMF1, PDS5B, NXPH3, CNNM2, STXBP5, CAST, KMT2A, RB1CC1, RGL1, SAMTOR, TAX1BP1, PRPS1, SLMAP, SAP18, MTND5P30, TRIM2, RCAN2, BCL9L, ARHGEF28, AMT, GOLGA4, BLTP3B, TCEAL3, SPRYD7, CCDC6,
TMEM232, AZIN1, UBR3, TMEM131L, NUDT15, SHOC2, STAG2, WDFY3, APBA1, AKAP9, EBAG9, KIF3A, GALNT12, SPA17, MTMR6, PNMA2, OR8T1P, ATM, ZC3H13, APC, C6orf89, VPS13A, DIP2B, BTD, OPTN,
TMEM126B, PRKAR2A, MYCBP2, PTEN, RP11-545M17.3, ATE1, KCTD9, GTF2I, NDUFC2, ZKSCAN7, PCDH1, CARF, SMIM10L2B, CITED1, FAM171B, SLC9A6, AKAP11, SESN3, MLH1, PNRC1, NUDT3, CALM1, CNOT7, PJA2, TBC1D8B,
ESD, TM9SF2, AL513122.2, CHIC1, SCRN1, EFCAB14, MRPS31, ANO10, CEP57, LRCH3, UBE4A, TOPORS, ZCWPW2, ATP6V1C1, COPS4, BKGD, MRPL35P2, ADCY2, TLK1, GIN1, ASCC1, CDS2, ATP9A, SEC23A, GNG12,
RAB43P1, CCDC25, DDHD2, GPATCH11, HACL1, SUGT1P3, ATP6V1D, SMARCA1, TBC1D19, CTC-559E9.9, FYCO1, SMARCA2, HUWE1, FBXO3, UGP2, AZI2, AC090094.1, NBR1, ZNRF2P1, MPHOSPH8, MMGT1, CRYL1, KIFBP, MED4, RP11-553K23.2

Down-regulated or lower (250):
ABCC1, AC004967.7, AC110615.1, AC145212.2, AC243756.1, ADAM1A, ADCYAP1, ADPRS, AGAP7P, AGR3, ANKRD36BP2, ANO8, APBA2, ARAP2, ARHGAP8, ARHGEF10, ATF5, AUP1, AURKB, BCRP2, BEAN1, BIRC5, BLM, BYSL, C19orf48P,
C1orf159, C1orf35, C4A, CAD, CCDC59, CCNA2, CCNB2, CCNJL, CD276, CD6, CDC20, CDC34, CDRT4, CEP55, CFD, CHRNA5, CIMAP1B, CLCN3P1, CLN3, CRISP3, CRLS1, CRYBG2, CSRNP2, CTD-2192J16.22, CTD-2369P2.12,
CTD-2521M24.13, CYP21A1P, CYP21A2, CYTH2, DCDC2, DENND4B, DHX34, DPH2, DRAXIN, DTYMK, E2F3, ECEL1, ENGASE, EPPK1, EPS8L1, ESPL1, EXO1, FAAP100, FADS3, FAM231D, FAM78A, FBXL21P, FCRL3, FERMT1, FLAD1,
FOXD4L1, GALNT7, GAS2L3, GPR162, GPR37, GPRIN2, GPSM1, GRAMD4, GSDMB, GTSE1, HABP2, HAL, HASPIN, HELZ2, HMG20B, IDUA, IFI6, IL11, IQGAP3, IRX2-DT, ISG20, ITGB6, KCNF1, KIF18B, KIF20A,
KIFC1, KLK2, KPTN, LKAAEAR1, LOXL1, LPAR2, LPIN2, LRCH4, LRRN1, LRRN4, LSM7, LTK, MAD2L2, MAP4K1, MAPK7, MBD3, MCRIP2P1, MCRS1, METTL1, METTL26, MIER2, MIIP, MMD, MROH6, MVB12A,
MYBL2, MYL5, NAT9, NCLN, NFE2L3, NICOL1, NIPAL1, NKD2, NOP2, NPIPB3, NR2C2AP, NUP107, OLIG1, OPLAH, P2RX5, PARP10, PCGF3, PDCD1, PDE4C, PFAS, PGAP6, PIF1, PIMREG, PLEKHG4, PLEKHG4B,
PLEKHJ1, PLEKHO1, PLK1, POLD1, POLE, POLE4, POLG, PPAN, PRDM15, PTPN6, PUS1, PYCR2, R3HDM4, RECQL4, REXO1, RGS12, RNASET2, RP11-326A19.5, RP11-403I13.10, RP11-79D8.2, RPL28, RPLP0, RPLP1, RPLP2, RPS12,
RPS16, RPS19, RPS2, RPS28, RRP7BP, RUMY3, RUMY4, SARS2, SCML4, SCO2, SDR16C5, SH2D2A, SH3BP2, SIRT6, SLC22A16, SLC35H1, SLC39A3, SLC5A6, SLC75A1, SLC9A5, SLFNL1, SMG9, SNRPF, SOAT2, SOCS1,
SPAG5, SPC24, SRRT, STAC3, TAAR1, TACC3, TARBP2, TCF3, TCP10L, TEKT4, TELO2, TERT, TFAP2E, TG, THOC6, TICRR, TIGIT, TK1, TMC7, TMEM132A, TMEM221, TMEM250, TMEM265, TMEM97, TNFRSF13C,
TNXA, TOP3B, TRIM11, TROAP, TRPV1, TRPV3, TUSC1, TYMP, UBE2C, UBQLN4, UHRF1, VSIG1, VWDE, WASH3P, WDR62, WFDC2, WIZ, WNT10A, ZACN, ZNF26, ZNF581, ZNF598, ZNF707, ZNHIT6, ZSCAN10
